# MYC OE HUMAN GSE43730 CREEDSID GENE 359 UP

Organism: Homo sapiens
Source: ChEA3 benchmark signatures
Content: genes that go up after a single transcription factor is knocked out, knocked down or overexpressed (GEO study)

Genes (260):
GPR160, HOMER2, PLCH1, MGP, SLC16A9, SH3BGRL, PRSS12, ADGRG1, VEPH1, SNORD42B, SELENOP, SCGB1A1, CDH1, SNORD63, ATP5MGL, SCARNA10, SNORD59B, HOOK1, SNORD96A, CPE, KRT8, CYB5A, EXPH5, CCL28, SBSPON,
CRYAB, AKIP1, FAM184A, MYO5C, TLCD4, PAM, PLXDC2, CHAC1, STAC, CLMN, ZNF30, S100P, EML5, UST, CLDN7, SNORD36B, HERC6, SLITRK4, VSNL1, NGDN, SNORD13P3, SNORD75, PXDN, SLC27A2, PPM1K,
MSL3B, CYFIP2, LINC01152, FRK, CXCL16, POLG2, AIF1L, GTF2E1, SNORD54, RNF133, SEMA3A, ZNF750, DDAH1, STEAP4, BHLHE41, MARVELD3, GLS2, KRT15, SVEP1, SNORA6, ELF3, SNORD24, MYB, ZNF711, GAB2,
EPCAM, SPRR2D, ST6GAL1, SOX9, CXADR, MIR32, DBF4, STC2, CA2, KRT16, MMP7, ARFGEF3, PI3, LRRC8B, SPDYE3, PRKAR2B, ID2, RARRES1, KRT6B, BMP6, SLC45A4, SYBU, PLCE1, OCLN, IFIH1,
SPTSSB, RNU5B-1, BIN3, DEPDC4, ZNF595, PDK2, ZNF165, MNS1, GRB14, KLK6, PLAUR, WFDC2, PPEF1, GPM6B, GPAT3, CTH, DSG1, PTPRU, GJC3, TM4SF1, GDPD3, SLC6A14, RNU4-2, ASNS, CLIP4,
SMCO2, CALB1, CLDN1, SLC2A12, DEPTOR, VWDE, CYB5R2, KLK10, LINC00917, ESRP1, SNORD3D, SNORD46, MYEF2, SNORA4, RASSF9, LRATD2, SBSN, LOX, SNORA55, GULP1, LRRC8E, MYO5B, CASZ1, ADGRF1, LCE3D,
RTKN2, KRT10, GNAL, SHC4, MACC1, EYA1, PODXL, RRAGD, SNORD1C, AP1M2, COBL, PALMD, IGSF9B, MIR147B, BCORP1, GLB1L2, SPRY1, RBM46, SNORA7B, MBOAT1, ANKRD22, TMEM120B, RNF125, SNORA14B, S100A14,
IL12RB2, SNORD38B, CCDC3, PRRG4, ZNF557, ST14, SCARNA4, SNORD64, SNORD13P1, PPP1R9A, SNAI1, FXYD3, SVIP, SPRR1A, GJB2, TNIK, ADGRL1, CPEB2, CADPS2, FHIT, TNNT2, STEAP1, H4C3, PBOV1, BCL2L11,
TSPAN13, CD24, KCNK5, MAP2, RETREG1, LRAT, SNORD116-20, TENM1, ERVH-4, ITGB8, SEL1L3, RPS6KA5, SPATA9, SMOC1, ATP8A1, FABP5P3, E2F5, ACSL1, SCARNA17, PRDM1, KLK7, ICA1, AGR2, SFMBT2, FAM107B,
TDG, DSC2, SAMD12, DCAF4, ACOT1, SPATA13, EXOC6, CCDC112, PIM3, AARD, CABLES1, MTUS1, THRB, SNORA5A, AZGP1, LINGO2, MUC16, MIR128-1, GXYLT2, GRHL3, PLA2G7, SPRR2A, EHF, TCN1, SALL4,
TEC, CEACAM1, RASEF, SLC28A3, VGLL4, RHPN2, CCN3, EEF1E1, COQ3, ARHGEF38
